# LGR5 knockdown 96h A375

Organism: Homo sapiens
Source: Enrichr library L1000 Kinase and GPCR Perturbations
Set type: genes differentially expressed after knockdown, knockout, mutation or overexpression of the named gene
Resource: https://clue.io/

Up-regulated or higher (300):
LOC100170939, EFL1, FZD9, PRND, EMC9, ORC3, ANK3, ZMIZ2, CRX, SNX10, LCN1, KXD1, CRYBB2, WNT1, SPART, KLF4, HTN1, NDUFA8, SLC9A7, PIK3R2, STOML1, PGK1, PLA2G4C, AGAP1, RAP1GAP,
MMADHC, BCL2L11, CD80, CXCR5, DYM, PDGFA, DENND6B, ARL4D, ZNF562, PTER, DNAI1, CNGA3, GPR68, NPPB, OR1E1, RPS14, ENTPD7, PHLPP1, ASIC2, USP34, ZNF350, SEC14L4, KCNG2, MAMLD1, OTOR,
INTS8, KISS1, MED9, BTN2A2, BAIAP3, SMAP1, MAP1LC3B, RIMS2, PAPPA2, PIP4K2C, KPNA6, EIF4A3, ITSN2, GART, ZNF135, DLX5, FGD1, KAT6B, CHAT, NR5A1, HCFC1, CPVL, MFAP3L, GP9, ISG20,
GALK1, KLF8, SPRR3, DTNB, TDRD12, KLF17P1, RPL13, BEGAIN, KIR3DS1, SPC25, KIF1A, AIRE, FAM86B1, KRT12, ADAM5, HOXB5, HRH4, TAF6L, CEMP1, MED13L, GGA2, ARID3B, MARCHF3, SLC68A1, SHH,
NRDE2, MYH15, MAPK4, RIBC2, PLXNA3, VPS35L, SCARF1, COL4A4, ZNF205-AS1, LIPE, ZNF189, DHRS12, BMP3, HOXB8, OPN1SW, TKFC, ARB2A, DUSP22, INPP4A, ABCC9, GABRR1, SARDH, RPL34, MEAK7, CCDC134,
ETS1, CLSPN, HOXD9, PRB3, NPFF, OGA, APC2, MYT1L, EPCIP, KRTAP5-9, BRINP2, TAS2R7, MLLT1, PDPR, LOC100129648, TNFRSF4, NELFE, CENPO, HTN3, BRCC3, PLEKHH3, HNF4A, KIZ, NCDN, RAB27B,
COL19A1, FOXE3, ATXN2, ANXA2P1, PLLP, TYW2, PEX5L, PTGER1, GIPR, PAX8, KCNQ2, ADAMTS6, RPS6KA5, IL36R, C1QL1, PCDHA5, TTLL5, SUPT7L, NDOR1, FAM20B, PQBP1, TAS2R14, UPK2, RIOX2, MBD2,
EXTL1, KCNH6, IGHV5-78, PAX1, BCL2L13, SMIM7, MECP2, FKRP, ZC4H2, ZNF654, PRKCG, DLEC1, SH3TC2, ILRUN, MRPL41, COPS5, INHBA, ASIP, RGS11, SOX14, MX1, INTS1, HUWE1, ACTG1, ST6GALNAC2,
IFIT2, CDH20, JAK3, IGHMBP2, EEF1AKMT2, PDHX, GPATCH4, AHSA1, TNNC1, CALCRL, FUT3, CEP83, CHRM4, OR7A10, FEZF2, SLC38A7, CDH9, SLC6A7, CD1C, IFNA21, PITPNM3, BTG3, SPTBN5, QPCTL, ZNF343,
SFRP5, IFNA10, HSP90AA1, SSTR3, MAPK8IP1, AFDN, NOCT, WIZ, APAF1, TUBGCP4, HEXB, GPR173, BRSK2, ZNF510, EMP2, DUS2, GPR75, FN3KRP, RSAD2, RAPGEF3, CABP5, CNTRL, SLC12A3, CTAGE9, LSM7,
MBL1P, SYNM, ZXDB, TACR2, IDH3G, ATOSB, ZFYVE26, LOC100131532, C5AR2, RAI1, NOP14-AS1, SPATA6L, NCKIPSD, ADK, TRPA1, RPL39, RPS6KA6, DOCK6, ESRRB, CEP41, DCX, KMT2D, THPO, MYO3A, LOC729799,
CRYGA, PIH1D1, PRKN, KIF25-AS1, PLEC, DGCR5, S1PR5, ABL1, APIP, RAB26, GRIK3, CLCN4, LPAR3, CCDC40, LOC100129361, CXXC4, ITGA2, FAM169A, RGS14, ATP8B3, EXT1, LOC647070, KCNH1, GOLGA8G, MZF1

Down-regulated or lower (300):
PANX1 IQCC METTL3 REEP5 KRT38 TUBD1 LMF1 SLC30A5 KCNA4 FEV TBC1D8 PAX9 METTL13 CYP2A7 PROZ CEP104 TM9SF3 HAS1 NUP88 TXLNG TP53BP2 EML2 SOCS1 TARBP2 NIPSNAP1
DALRD3 CYP2A13 SDF4 RFK HGC6.3 FOXRED2 PXDN LEPR PRDM5 TERF2IP CCN3 CBX8 TMPRSS5 LAX1 NDC1 DPH2 WDR12 MRPS14 PCYT1A HAUS5 SLC66A1 CDX2 CACNA1B RGS9 H4C7
DSTYK HYDIN UTP18 INHA SELENOF OR7E24 LHX1 TTC1 PHTF1 RNFT1 KRT4 DERL2 FLJ13224 HIF1A RETSAT SEMA6C HACD3 TLE1 DLEU2 RFTN1 PCDHB1 PTPRG RCE1 GOT1 ASAP3
CFAP70 ANKZF1 MSL2 OR3A2 CNGB3 ZNF428 L1CAM INO80B HMGXB3 CST8 IRGC TNFRSF1A AMIGO2 IVD PTGER3 SDAD1 HNF1B TBX2 A4GALT MBNL1 SEC23A DIAPH1 SLC18A1 TRAF6 CFAP44
ARFRP1 ABRAXAS2 COX10 RGS3 FUT5 HMGCL F10 CSPP1 CLEC2B USF2 MEGF6 FOLR2 ADPGK CDH18 GFER MTHFR POMT1 TNXB LOC646934 TUBA4A HDAC3 FGF6 ZFP30 APBA1 GNAT3
RPAP1 EHMT1 CDK13 STK11 RCC1L LINC00328 KCNC2 NAGLU BAG1 STUM MAP7D3 C1orf174 CYP2B6 PUM3 NUP160 ZNF384 SKAP2 C3 MID1IP1 THAP11 KIR3DX1 RMND5B ZFPL1 SUZ12 KMT5B
PSG9 H2BC13 COASY SIKE1 NUP205 HECA HMGCS1 POU6F1 PDSS2 QTRT2 CDK10 TUBA8 SEM1 YBX2 TAF6 MPDU1 ATF2 SNX7 GPR25 TEX28 TRAPPC9 PRKACG TP53I11 ADH7 STMN2
SMPD1 PSEN1 DOLPP1 ENSA PSMD5 CCDC82 C11orf58 FAM66D TMEM134 RAD51 LRRC37BP1 TPMT BDH1 POM121L9P CR1 OCRL CROT MLYCD NDUFB3 SCP2 PRIM1 CYP4A11 SIRPB1 NUFIP1 PGAP6
POLR2C NEUROD6 PPP2R5A GTF3C2 SAGE1 ZBTB32 DDX28 ERP44 SDC1 FZR1 DVL1 R3HDM4 SCARB1 CREBZF LLPH DNM2 ICMT SLC22A14 COL18A1 CPS1-IT1 ODR4 ZDHHC18 ACTN1 PYHIN1 AP5S1
CACNA1S MYO7B CPLX2 F7 ADGRF1 PHF10 F12 C13ORF41 SLC38A1 SHCBP1L LOC100128640 VPS33A FASTK APOL6 AAAS BCAS2 RUSF1 HIVEP1 BTBD2 LMTK2 LOC100287590 EBLN2 NOC2L CCT8L2 WNT16
IL11RA CCL22 POLR2J4 GLE1 PHEX SOX1 PIK3C2A ABCB11 CNPY4 CORO7 CCDC28A STAT4 ALG12 SMAGP ZMYND11 CCNC PUS1 NELFB USP39 RAB6A TWF1 IGLV3-19 RANBP10 NPAS1 LILRA4
ABI1 ACADS CAPZB TMPO ZNF287 EXOC6B ADAM10 MTNR1B GNAS DNA2 SPIN1 PKM LRRC41 RORB GPR45 ZC3H12A LOC100130354 NSL1 PLEKHB2 PROS1 XYLB PPP3CB DGKQ TMEM109 HMHB1
